Organism: Homo sapiens
Source: Enrichr library LINCS L1000 Chem Pert
Set type: genes differentially expressed after treatment with a drug or compound
Resource: https://clue.io/

Up-regulated or higher (86):
- ABHD6 (abhydrolase domain containing 6, acylglycerol lipase)
- ADD3 (adducin 3)
- ALDH1A3 (aldehyde dehydrogenase 1 family member A3)
- ALDH5A1 (aldehyde dehydrogenase 5 family member A1)
- ALDH6A1 (aldehyde dehydrogenase 6 family member A1)
- AMFR (autocrine motility factor receptor)
- AQP3 (aquaporin 3 (Gill blood group))
- ARL4C (ARF like GTPase 4C)
- ATRAID (all-trans retinoic acid induced differentiation factor)
- CAV1 (caveolin 1)
- CD9 (CD9 molecule)
- CEACAM6 (CEA cell adhesion molecule 6)
- CERS6 (ceramide synthase 6)
- COL3A1 (collagen type III alpha 1 chain)
- COL6A1 (collagen type VI alpha 1 chain)
- COL6A2 (collagen type VI alpha 2 chain)
- COL6A3 (collagen type VI alpha 3 chain)
- CPM (carboxypeptidase M)
- CTTN (cortactin)
- ECM1 (extracellular matrix protein 1)
- EFEMP1 (EGF-like fibulin extracellular matrix protein 1)
- EGR1 (early growth response 1)
- EID1 (EP300 interacting inhibitor of differentiation 1)
- ENPP4 (ectonucleotide pyrophosphatase/phosphodiesterase 4)
- EPAS1 (endothelial PAS domain protein 1)
- ERP29 (endoplasmic reticulum protein 29)
- F11R (F11 receptor)
- F3 (coagulation factor III, tissue factor)
- FST (follistatin)
- G0S2 (G0/G1 switch 2)
- GALNT12 (polypeptide N-acetylgalactosaminyltransferase 12)
- GALNT7 (polypeptide N-acetylgalactosaminyltransferase 7)
- GPM6A (glycoprotein M6A)
- GPX3 (glutathione peroxidase 3)
- GUK1 (guanylate kinase 1)
- HGF (hepatocyte growth factor)
- HIP1 (huntingtin interacting protein 1)
- HSD11B1 (hydroxysteroid 11-beta dehydrogenase 1)
- HTATIP2 (HIV-1 Tat interactive protein 2)
- IGFBP3 (insulin like growth factor binding protein 3)
- IL7R (interleukin 7 receptor)
- KCNMA1 (potassium calcium-activated channel subfamily M alpha 1)
- KRT19 (keratin 19)
- LEF1 (lymphoid enhancer binding factor 1)
- LMO4 (LIM domain only 4)
- LTBP1 (latent transforming growth factor beta binding protein 1)
- MAGEA12 (MAGE family member A12)
- MAGEA3 (MAGE family member A3)
- MAGEA6 (MAGE family member A6)
- MAOA (monoamine oxidase A)
- MME (membrane metalloendopeptidase)
- NEBL (nebulette)
- NGRN (neugrin, neurite outgrowth associated)
- NIBAN1 (niban apoptosis regulator 1)
- NRP1 (neuropilin 1)
- NTS (neurotensin)
- PALLD (palladin, cytoskeletal associated protein)
- PCYOX1 (prenylcysteine oxidase 1)
- PER3 (period circadian regulator 3)
- PIGT (phosphatidylinositol glycan anchor biosynthesis class T)
- POSTN (periostin)
- PRAME (PRAME nuclear receptor transcriptional regulator)
- RCAN1 (regulator of calcineurin 1)
- RIDA (reactive intermediate imine deaminase A)
- RRAGD (Ras related GTP binding D)
- SCARB2 (scavenger receptor class B member 2)
- SELENOW (selenoprotein W)
- SERPINA1 (serpin family A member 1)
- SERPINE2 (serpin family E member 2)
- SH3YL1 (SH3 and SYLF domain containing 1)
- SLC14A1 (solute carrier family 14 member 1 (Kidd blood group))
- SORD (sorbitol dehydrogenase)
- SPINT2 (serine peptidase inhibitor, Kunitz type 2)
- SPP1 (secreted phosphoprotein 1)
- ST3GAL5 (ST3 beta-galactoside alpha-2,3-sialyltransferase 5)
- STC1 (stanniocalcin 1)
- STEAP1 (STEAP family member 1)
- TGFA (transforming growth factor alpha)
- TKTL1 (transketolase like 1)
- TRBC1 (T cell receptor beta constant 1)
- TRH (thyrotropin releasing hormone)
- TSPAN13 (tetraspanin 13)
- TSPAN7 (tetraspanin 7)
- TTC3 (tetratricopeptide repeat domain 3)
- TUSC3 (tumor suppressor candidate 3)
- WIF1 (Wnt inhibitory factor 1)

Down-regulated or lower (64):
- CEBPA (CCAAT enhancer binding protein alpha)
- IGKV1-5 (immunoglobulin kappa variable 1-5)
- MAP3K4 (mitogen-activated protein kinase kinase kinase 4)
- XBP1 (X-box binding protein 1)
- TBP (TATA-box binding protein)
- IL32 (interleukin 32)
- NGDN (neuroguidin)
- KLK5 (kallikrein related peptidase 5)
- KRT14 (keratin 14)
- SLC38A2 (solute carrier family 38 member 2)
- H2AX (H2A.X variant histone)
- RAE1 (ribonucleic acid export 1)
- SNRPB2 (small nuclear ribonucleoprotein polypeptide B2)
- IGF1R (insulin like growth factor 1 receptor)
- GOLT1B (golgi transport 1B)
- CSE1L (chromosome segregation 1 like)
- ATP1B1 (ATPase Na+/K+ transporting subunit beta 1)
- CXCL14 (C-X-C motif chemokine ligand 14)
- VCAN (versican)
- HSPA8 (heat shock protein family A (Hsp70) member 8)
- METTL3 (methyltransferase 3, N6-adenosine-methyltransferase complex catalytic subunit)
- MARCKS (myristoylated alanine rich protein kinase C substrate)
- CEBPB (CCAAT enhancer binding protein beta)
- SCAND1 (SCAN domain containing 1)
- ASS1 (argininosuccinate synthase 1)
- PCNA (proliferating cell nuclear antigen)
- MARCKSL1 (MARCKS like 1)
- BTBD3 (BTB domain containing 3)
- PRP4K (pre-mRNA processing factor kinase PRP4K)
- RRAS2 (RAS related 2)
- CDKN1A (cyclin dependent kinase inhibitor 1A)
- TIMM9 (translocase of inner mitochondrial membrane 9)
- ERBB2 (erb-b2 receptor tyrosine kinase 2)
- NFIL3 (nuclear factor, interleukin 3 regulated)
- NUP62 (nucleoporin 62)
- IER5 (immediate early response 5)
- AURKA (aurora kinase A)
- PSMG1 (proteasome assembly chaperone 1)
- RNPS1 (RNA binding protein with serine rich domain 1)
- POLE2 (DNA polymerase epsilon 2, accessory subunit)
- PLK1 (polo like kinase 1)
- NOP56 (NOP56 ribonucleoprotein)
- TMEM97 (transmembrane protein 97)
- JMJD6 (jumonji domain containing 6, arginine demethylase and lysine hydroxylase)
- LYZ (lysozyme)
- DLK1 (delta like non-canonical Notch ligand 1)
- SOX4 (SRY-box transcription factor 4)
- JCHAIN (joining chain of multimeric IgA and IgM)
- CDKN1B (cyclin dependent kinase inhibitor 1B)
- TCP1 (t-complex 1)
- IVNS1ABP (influenza virus NS1A binding protein)
- USP22 (ubiquitin specific peptidase 22)
- KRT17 (keratin 17)
- TLE1 (TLE family member 1, transcriptional corepressor)
- PARP2 (poly(ADP-ribose) polymerase 2)
- DNAJB1 (DnaJ heat shock protein family (Hsp40) member B1)
- ARF6 (ARF GTPase 6)
- TOP2A (DNA topoisomerase II alpha)
- SYNCRIP (synaptotagmin binding cytoplasmic RNA interacting protein)
- HMGCS1 (3-hydroxy-3-methylglutaryl-CoA synthase 1)
- TXLNA (taxilin alpha)
- NFKBIA (NFKB inhibitor alpha)
- CA2 (carbonic anhydrase 2)
- HSPH1 (heat shock protein family H (Hsp110) member 1)

Gene set: LJP005 HEPG2 24H-CGP-60474-3.33
